Gene set: BRD-K72420232_-666_HEPG2_6.0_h_10.0_um
Species: Homo sapiens
Database: Harmonizome dataset LINCS L1000 CMAP Signatures of Differentially Expressed Genes for Small Molecules
Set type: small molecule perturbation
Association: gene-small molecule associations by differential expression of gene following small molecule perturbation
Measurement: gene expression by L1000 assay

Increased expression (34):
GAA, ARHGEF3, MYO10, DEPTOR, CD163, KRT6A, HERPUD1, THBD, DDIT4, GRB14, FGFR1, AKR1C3, TP53, CLCA2, HMOX1, EMX2, ARMCX1, CEBPB, EPHX1, ERBB3, DHRS3, APOD, ABHD4, MAFB, RBP1,
AKR1B10, CDKN1C, RAB38, PDCD4, MFAP5, IGF1R, TBL1X, NR2F2, GRN

Decreased expression (25):
TFRC TMEM158 KRT19 MYBL1 S100A10 ANXA1 SOX4 1060P11.3 KRT18 MMP9 TACSTD2 COX11 RBP4 ACTG2 LSM6 ODC1 CD24 RRM2 DPYSL3 PNP IER3 ADD3 ENC1 LTBP1 CADM1
